Gene list: CPC002 PC3 24H-gw 843682x-10.0
Species: Homo sapiens
Database: Enrichr library LINCS L1000 Chem Pert
Set type: genes differentially expressed after treatment with a drug or compound
Resource: https://clue.io/

Up-regulated or higher (29):
ADCY2, AHSP, AP2S1, ARIH1, ASIC2, C11orf71, CCKBR, CEP290, CLEC16A, CROCC, DFFA, DKFZP434A062, DTL, EMC7, FAM149B1, GPR153, HLA-B, IDH2, MPP3, NPC1, PHKB, POLE2, PPIL2, PRC1, PRCP,
REEP4, RPN1, UBE2C, WWC2

Down-regulated or lower (45):
PSMG1, ATP6V1F, CCL18, PAFAH1B3, TRAM2, PLA2G2E, ZNF862, COLGALT2, BICD1, NPAS2, FMO5, CDKL3, RRN3, DUSP3, HFE, ANO10, GRIN1, BNC2, DHX9, KHDRBS1, CES3, DCAKD, PGGHG, BBS7, ACOX1,
CALCRL, PARD3, IPPK, FZD1, ARL1, CHRNA4, CCND1, SOS2, KLHL27, SLC38A6, COX7B, DYRK1B, DENR, RUVBL1, NRSN2, AKAP6, COX7A2, C14orf93, LSR, LSM14A
